Set: BRD-K17743697_-666_HT29_6.0_h_10.0_um
Species: Homo sapiens
Database: Harmonizome dataset LINCS L1000 CMAP Signatures of Differentially Expressed Genes for Small Molecules
Set type: small molecule perturbation
Association: gene-small molecule associations by differential expression of gene following small molecule perturbation
Measurement: gene expression by L1000 assay

Increased expression (13):
LDLR, DHCR7, FDFT1, EFNB2, TRAPPC3, WDTC1, INSIG1, HMGCS1, NSDHL, SQLE, CLU, HMGCR, MSMO1

Decreased expression (17):
RGS2 SNAI2 A2M EDNRB PTGS2 TIPARP RGCC RGS5 HBB EGR1 KANK1 PLPP3 TUBB2B AREG TIMP3 LXN HEY1
